# Torsemide-3 mg/kg in Corn Oil-Rat-Liver-0.25d

Organism: Rattus norvegicus
Source: Enrichr library DrugMatrix
Set type: genes differentially expressed in rat or human cells and tissues after a compound
Resource: https://ntp.niehs.nih.gov/drugmatrix/

Up-regulated or higher (305):
Atp6v1h, Taldo1, Cyp4f6, Lss, C1qb, Btf3, Slc37a4, Cope, Ca5a, Dio1, Slc38a3, Rpl12, Nr0b2, Ibsp, Rrp7a, Cp, Acox1, Fabp1, C4bpa, Hspb8, Stard10, Gnpnat1, Hacl1, Aox1, Pigu,
Plpbp, Mbl1, Pcbp1, Stmp1, Lsr, Dnajc3, Tprg1l, Tnf, Herpud1, Sdf2l1, Raly, Usp2, Inmt, Bsg, Pigr, Abcf2, Clu, Ppp4r3a, Manf, Cpq, Lrpap1, Hadh, Rpl29, Pon1, Hpn,
G0s2, Hcfc1r1, Col18a1, Sult1a1, Rpl6, Acss2, Bcap31, Plg, Atp2b1, Tpt1, Eif4ebp1, Kcna2, Sccpdh, Hsd17b6, Ammecr1l, Sdc2, Mat1a, Rab5if, Sc5d, Serpina3n, Tsku, Hsd17b2, Rtcb, Fmo1, Cyp51,
Cox7b, Fgb, Ccl22, Cd74, Chtopl1, Retsat, Stap2, Slc6a13, Fahd2a, Ahcy, Hprt1, Plbd2, Slc25a10, Rpl32, Ces1c, Nupr1, Aspg, Vrk3, Hsd17b10, Trak1, Serpina3m, Vps51, Sert1, Ak3, Mvd,
Higd2a, Apoe, Cyp3a23-3a1, Ghdc, Gda, Ilk, Yars1, Srd5a1, Msmo1, Psmd12, Nlgn2, Comt, Idi1, Cyp3a18, Tp53i13, Asns, Atp5mc2, Trappc5, Slc2a2, Acyp1, Glod5, Glul, Pecr, Pklr, Ypel3,
Guk1, Lamtor1, Atp6v0b, Stat3, C3, Rps5, Prelid1, Pts, Adh1c, Rps10, Mcrip2, LOC679725, Gjb1, Csad, Asgr2, Atp5mc1, Fdft1, Mrps24, Cox5a, Pcsk6, Sult2a1, Rrbp1, Nit2, Ifngr1, RGD1565157,
Ccdc126, Baat, Scn4a, Slc3a2, Pfkfb1, Cyp1a2, Ctsh, Zfand6, Asgr1, Faap24, Serpina3c, Rps7-ps20, Lipc, Mst1, Fmo3, Tacr1, Ctsd, Fbl, Adora3, Vkorc1, Icam1, Eif4g2, Rtl8a, Rpl23, Smad5,
Txndc12, Ppp1ca, Serpind1, Slpi, Mtss1, Pdlim1, F5, Gadd45a, CES5, Nrep, Mgp, Inhbe, Gc, Plpp2, Hadhb, Galnt2, Ikzf5, Plekhf1, Akap4, Cyp2c22, Gdf15, Gne, Apoa5, Azgp1, Ddx6,
Pmvk, Tmt1a, Imp3, Ehhadh, Slc38a4, Pkp2, Tm4sf4, Sdhd, Ang, Os9, Pitpnb, Emc3, Ntmt1, Itih3, Ppif, Ifrd1, C1qbp, Hspa8, Eef1b2, UGT1A6, Slc25a33, Gsr, Nherf1, Clta, Osgin1,
Paox, Alad, Klkb1, Furin, Iah1, Mag, Popdc2, C1qc, Tnfsf12, Ybx1, Myadm, Mtarc2, Hspa5, Pgam1, Cyp2c6, Cyp2e1, Enpp2, Eci3, Cxxc5, Prph, Gabarap, Serping1, Ebp, Cxhxorf38, Ncln,
Akr1d1, Slc25a30, Slc27a2, Araf, Rnd2, Creg1, Fcgrt, Slc66a2, Hmga2, Rps15, Cdv3l1, Adamtsl4, Agt, Atp1b1, Rnase4, Rpsa, Copb2, Masp2, Dus1l, Gys2, Cyb5a, Hmgcr, Bri3, Ubxn6, Eif2s2,
Tars1, Proc, Kdelr2, Pfdn1, Tmem205, Tmem97, Tmem223, Cdk9, Fmo5, Serp1, Srm, Amacr, Rps8, Mvk, Dazap1, Timm17b, Pabir1, Dohh, Eif2s1, Kdelr1, Orm1, Apoa2, Slc22a7, Gars1, Itih4,
C1qa, Psmd4, Cfi, Ca3, Mmp2

Down-regulated or lower (295):
Aadac, Abat, Abcb11, Abcc6, Acaa1b, Acaa2, Acadl, Acly, Acox2, Acp2, Acsl1, Acsl4, Adamts1, Adi1, Adipor2, Adnp, Adtrp, Agxt2, Aif1, Akr1a1, Akr1c14, Alb, Aldh6a1, Ankrd13c, Anp32a,
Apoa1, Apoc1, Arap1, Arg1, Arhgef19, As3mt, Atp5f1c, Atp5mc3, Atp5pb, Atp5po, Bckdhb, Bkgd, Bmal1, Btbd1, C13h1orf115, C1h11orf58, C9, Cadps2, Calm3, Canx, Ccl6, Ccr5, Cd14, Cdc42, Cdc50a,
Cdh1, Cela1, Cept1, Cert1, Cideb, Clpx, Cltc, Cmbl, Cmpk1, Cmtr1, Cnppd1, Cpeb4, Crem, Crot, Ctbp1, Cth, Cxcl12, Cycs, Cyp2a2, Cyp2c11, Cyp2f4, Cyp7a1, Dab2ip, Ddc, Degs1,
Depp1, Dhtkd1, Diaph1, Dlc1, Dnaaf9, Dnase1l3, Dpys, Dram2, Dusp7, Echdc2, Echs1, Ei24, Enpp3, Ephx1, Etf1, Ethe1, F10, Fabp7, Fads1, Fbxo9, Fbxw5, Fem1b, Fetub, Fth1, Fundc1,
G6pc1, Gbe1, Gckr, Gdi2, Glyatl2, Gnmt, Grhpr, Gsta2, Gstm1, Gsta3, Gstt3, Gucy1b2, H1f0, Haao, Hao2, Havcr1, Hibadh, Hmgn1, Hnrnpk, Hnrnpm, Hp, Hrg, HSD3B, Hsd3b7, Hspe1, Immt,
Insig2, Kank1, Kctd6, Kynu, Lamp1, Lamp2, Lamtor2, Lcat, Ldha, Ldhal1, Lhpp, LOC302085, LOC685548, Lrba, Mal2, Map2k5, Marchf6, Mcee, Mgst1, Mpnd, Mrpl28, Mrps23, Mrps7, Msrb1, Mtarc1,
Mtch2, Nap1l4, Naxe, Ndufa10l1, Ndufa5, Ndufb10, Ndufb11, Ndufb5, Nedd4, Nfe2l2, Nfib, Nnt, Nptxr, Nr1h3, Nr1h4, Nr1i2, Nt5e, Nudt7, Oaf, Optn, Osbpl9, Otc, Pah, Papss2, Paxx,
Pbld1, Pck1, Pdia3, Pdia4, Pdia5, Pemt, Pet100, Pgap6, Pgrmc1, Pgrmc2, Phb2, Pkdcc, Pnrc1, Pon2, Ppa1, Ppcs, Ppp1r3c, Prdx1, Prkd3, Prodh2, Psma4, Psma5, Psma6, Psmb3, Psmb4,
Psme1, Psme4, Psmg1, Pttg1ip, Pxmp2, Pyroxd2, Qprt, Rab11a, Rab17, Rab38, Rarres2, Rbm8a, Rbp1, Rcbtb2, Rdh11, Reln, RGD1565889, Rida, Rnf10, Rnf19a, Rnf8, Rnls, Rpl10, Rpl10a, Rps11,
Rps17, Rps19, Rps20, Rps6, Scoc, Scp2, Sdf4, Sdhb, Selenof, Selenop, Sephs2, Shfl, Shmt2, Sigmar1, Slc16a1, Slc19a2, Slc25a25, Slc39a4, Slc39a8, Slc40a1, Smco4, Smpd1, Snrnp27, Snx5, Sod1,
Sod2, Spp2, Sptbn1, Ssna1, St3gal6, Stac3, Steap3, Stt3b, Sub1, SULT1C1, Sult1e1, Sumo3, Tardbp, Tbca, Tent2, Timm23, Tm9sf2, Tmed2, Tmed7, Tmed9, Tmem14c, Tmem176a, Tmem256, Tmem50a, Tollip,
Tram1, Tsc22d1, Tspan12, Tst, Tubb4b, Txn1, Txnip, Uckl1, Ugt2b15, Unc5a, Upb1, Uqcrc2, Uqcrh, Use1, Vegfa, Vmp1, Vtn, Zfp36l1, Znrf1
